BRD-K23165181_NCGC00241357-01_HT29_6.0_h_10.0_um
Homo sapiens, Harmonizome dataset LINCS L1000 CMAP Signatures of Differentially Expressed Genes for Small Molecules

Set type: small molecule perturbation
Association: gene-small molecule associations by differential expression of gene following small molecule perturbation
Measurement: gene expression by L1000 assay

Increased expression (155):
1060P11.3, ACAA1, ACOT7, ACSF2, ADCY9, AGTPBP1, AKR1B1, ALDOC, AMDHD2, ANXA6, AOX1, ARHGAP29, ARL6IP5, ASMTL, ATP6AP2, BAG3, BBLN, BLVRA, BNIP3L, CALD1, CALM1, CAP1, CCND3, CCNG2, CD81,
CDK2AP2, CDKN1A, CDKN1C, CGRRF1, CHI3L2, CIB1, CLDN10, COL1A1, COL9A3, CPD, CRAT, CRIP1, CTR9, CTSH, CTSV, CYB5R1, CYFIP2, CYP26B1, DDIT4, DLD, DNAJB1, DNAJC12, DRC9, DSTN, ECHDC3,
FAM117A, FKBP1B, FN1, FOXO4, GADD45B, GDPD5, GLRX, GLS, GMCL1, GNAI2, H1-0, HEBP1, HECA, HLTF, HMGCS1, HOXC10, HSDL2, HSPA2, HSPA4L, HSPB1, HSPH1, IDI1, IER5, IFI6, IL32,
INSIG1, ITGB2, ITM2A, JPT1, KBTBD11, KCTD5, KLHL24, LAMP2, LGALS1, LGMN, LIPA, LITAF, LPIN1, MAGEB2, METRN, MICAL1, MICB, MKNK2, MLF1, MT1X, MT2A, NDRG3, NDUFV1, NHERF1, NOSIP,
OAT, OSBPL8, OSR2, OSTM1, PALLD, PBXIP1, PDLIM2, PHF20, PLA2G15, PRDX1, PRKCD, PTGDS, QPCT, RABAC1, RAD9A, RAP1GAP, RBP1, RHOB, RIMS3, RIOK3, ROGDI, RPS6KA1, RUNX3, SAT1, SCPEP1,
SEPHS2, SEPTIN6, SERPINB2, SERPINB9, SIGIRR, SIK1, SLC1A1, SLC31A1, SNAP23, SNN, SRD5A1, STK3, STOM, STX1A, STXBP1, TBPL1, TCFL5, TMEM45A, TNFSF10, TOB1, TRAK2, TRAM1, TSC22D3, TSPAN13, TSPAN4,
TUBA1A, TUFT1, VAT1, WIPI1, ZMAT3

Decreased expression (78):
SERPINA1, PLN, DENND2D, LMNB1, ATF5, PLK1, TCERG1, CEP15, MYC, EMG1, PNN, KEAP1, EGFR, RCN1, CIAPIN1, ERAP2, GPX2, SPINK1, MRPS18B, TDO2, CCNA2, BEX1, AKR1C2, CYP3A5, MYOF,
HNRNPAB, IL1R2, LTF, GZMB, JADE2, PSCA, VWF, CYTIP, CPE, UBE2E3, ARID1A, IL7R, ANXA10, USP1, DPYSL3, AKR1C1, CXCL11, PHLDA1, LCN2, FERMT1, GPNMB, CFI, SERPINB1, SMAGP, CTSS,
MECOM, ZBTB20, SOX17, MYH11, AUTS2, CCND2, HSD17B11, SRSF5, NIBAN1, GUCY1A1, CD200, RGS5, SLC35F2, PON2, RPL10, SPRY1, GPR171, RTP4, AKR1C3, TFPI2, TFF1, SPRY2, LANCL2, STEAP1, FOSL1,
MDK, SINHCAF, PLBD1
